Organism: Homo sapiens
Source: Enrichr library LINCS L1000 Chem Pert
Set type: genes differentially expressed after treatment with a drug or compound
Resource: https://clue.io/

Up-regulated or higher (76):
- ADH5 (alcohol dehydrogenase 5 (class III), chi polypeptide)
- AKR1B1 (aldo-keto reductase family 1 member B)
- ALDOB (aldolase, fructose-bisphosphate B)
- ANXA2P1 (annexin A2 pseudogene 1)
- ASS1 (argininosuccinate synthase 1)
- ATN1 (atrophin 1)
- BAG4 (BAG cochaperone 4)
- BAZ2A (bromodomain adjacent to zinc finger domain 2A)
- BMP2K (BMP2 inducible kinase)
- BUB1 (BUB1 mitotic checkpoint serine/threonine kinase)
- C11orf71 (chromosome 11 open reading frame 71)
- CAT (catalase)
- CBL (Cbl proto-oncogene)
- CCDC59 (coiled-coil domain containing 59)
- CDC45 (cell division cycle 45)
- CDH10 (cadherin 10)
- CENPC (centromere protein C)
- CHD8 (chromodomain helicase DNA binding protein 8)
- CLOCK (clock circadian regulator)
- CNTN1 (contactin 1)
- DCTN5 (dynactin subunit 5)
- DDX27 (DEAD-box helicase 27)
- DICER1 (dicer 1, ribonuclease III)
- DOCK6 (dedicator of cytokinesis 6)
- EDEM3 (ER degradation enhancing alpha-mannosidase like protein 3)
- EML3 (EMAP like 3)
- FN1 (fibronectin 1)
- GATA3 (GATA binding protein 3)
- H2BC21 (H2B clustered histone 21)
- HERC6 (HECT and RLD domain containing E3 ubiquitin protein ligase family member 6)
- HNF4G (hepatocyte nuclear factor 4 gamma)
- HSP90B1 (heat shock protein 90 beta family member 1)
- IL12A (interleukin 12A)
- IL22RA1 (interleukin 22 receptor subunit alpha 1)
- IMPG2 (interphotoreceptor matrix proteoglycan 2)
- INF2 (inverted formin 2)
- INVS (inversin)
- ITCH (itchy E3 ubiquitin protein ligase)
- ITGA4 (integrin subunit alpha 4)
- ITGB3 (integrin subunit beta 3)
- KCNMA1 (potassium calcium-activated channel subfamily M alpha 1)
- KERA (keratocan)
- LIMK1 (LIM domain kinase 1)
- LOXL1 (lysyl oxidase like 1)
- MAGOHB (mago homolog B, exon junction complex subunit)
- MELK (maternal embryonic leucine zipper kinase)
- NOX1 (NADPH oxidase 1)
- NPHS1 (NPHS1 adhesion molecule, nephrin)
- NPHS2 (NPHS2 stomatin family member, podocin)
- NREP (neuronal regeneration related protein)
- NTRK2 (neurotrophic receptor tyrosine kinase 2)
- PHGDH (phosphoglycerate dehydrogenase)
- PKP3 (plakophilin 3)
- PRB1 (proline rich protein BstNI subfamily 1)
- PRCP (prolylcarboxypeptidase)
- PRDX6 (peroxiredoxin 6)
- PRLH (prolactin releasing hormone)
- PRPH (peripherin)
- PTK2B (protein tyrosine kinase 2 beta)
- RAB3GAP1 (RAB3 GTPase activating protein catalytic subunit 1)
- RITA1 (RBPJ interacting and tubulin associated 1)
- RNF34 (ring finger protein 34)
- SH3BP5 (SH3 domain binding protein 5)
- TBC1D1 (TBC1 domain family member 1)
- TCF12 (transcription factor 12)
- TCP10L3 (t-complex 10 like 3 (pseudogene))
- TCTN1 (tectonic family member 1)
- TDRD3 (tudor domain containing 3)
- TNFAIP8 (TNF alpha induced protein 8)
- TRMT5 (tRNA methyltransferase 5)
- UBE3B (ubiquitin protein ligase E3B)
- UBQLN2 (ubiquilin 2)
- VAMP2 (vesicle associated membrane protein 2)
- VPS50 (VPS50 subunit of EARP/GARPII complex)
- ZNF329 (zinc finger protein 329)
- ZNF586 (zinc finger protein 586)

Down-regulated or lower (67):
- ABCA6 (ATP binding cassette subfamily A member 6)
- ACHE (acetylcholinesterase (Yt blood group))
- AHNAK (AHNAK nucleoprotein)
- AKR1C1 (aldo-keto reductase family 1 member C1)
- AQP1 (aquaporin 1 (Colton blood group))
- ARL6IP4 (ARF like GTPase 6 interacting protein 4)
- ASMT (acetylserotonin O-methyltransferase)
- ATXN10 (ataxin 10)
- BAHD1 (bromo adjacent homology domain containing 1)
- BBS4 (Bardet-Biedl syndrome 4)
- BCR (BCR activator of RhoGEF and GTPase)
- BEX4 (brain expressed X-linked 4)
- C2 (complement C2)
- CD40 (CD40 molecule)
- CDC14B (cell division cycle 14B)
- CDKN1C (cyclin dependent kinase inhibitor 1C)
- CENPS (centromere protein S)
- CHTOP (chromatin target of PRMT1)
- CLDN18 (claudin 18)
- CLDN7 (claudin 7)
- CLINT1 (clathrin interactor 1)
- COPB2 (coat protein complex I subunit beta 2)
- CRYZ (crystallin zeta)
- CTNND1 (catenin delta 1)
- CTRB2 (chymotrypsinogen B2)
- CTTN (cortactin)
- CYP2A6 (cytochrome P450 family 2 subfamily A member 6)
- DOCK9 (dedicator of cytokinesis 9)
- DSP (desmoplakin)
- EHD1 (EH domain containing 1)
- EIF5A (eukaryotic translation initiation factor 5A)
- EMC7 (ER membrane protein complex subunit 7)
- ENPP1 (ectonucleotide pyrophosphatase/phosphodiesterase 1)
- ETF1 (eukaryotic translation termination factor 1)
- FNDC3A (fibronectin type III domain containing 3A)
- GABBR2 (gamma-aminobutyric acid type B receptor subunit 2)
- GH1 (growth hormone 1)
- GUCY1B1 (guanylate cyclase 1 soluble subunit beta 1)
- HACD3 (3-hydroxyacyl-CoA dehydratase 3)
- HIF1A (hypoxia inducible factor 1 subunit alpha)
- HTR3A (5-hydroxytryptamine receptor 3A)
- IFNA2 (interferon alpha 2)
- IGF2BP2 (insulin like growth factor 2 mRNA binding protein 2)
- IGFBP3 (insulin like growth factor binding protein 3)
- IL1R1 (interleukin 1 receptor type 1)
- ILK (integrin linked kinase)
- IQGAP1 (IQ motif containing GTPase activating protein 1)
- JHY (junctional cadherin complex regulator)
- LAMB4 (laminin subunit beta 4)
- LPGAT1 (lysophosphatidylglycerol acyltransferase 1)
- MMP1 (matrix metallopeptidase 1)
- NALF2 (NALCN channel auxiliary factor 2)
- NGRN (neugrin, neurite outgrowth associated)
- NOL3 (nucleolar protein 3)
- NT5DC2 (5'-nucleotidase domain containing 2)
- PGRMC1 (progesterone receptor membrane component 1)
- PHKB (phosphorylase kinase regulatory subunit beta)
- PPP2R5D (protein phosphatase 2 regulatory subunit B'delta)
- PRAF2 (PRA1 domain family member 2)
- PYGL (glycogen phosphorylase L)
- RAP1GAP (RAP1 GTPase activating protein)
- RASGRF1 (Ras protein specific guanine nucleotide releasing factor 1)
- SMNDC1 (survival motor neuron domain containing 1)
- TACC2 (transforming acidic coiled-coil containing protein 2)
- TIPARP (TCDD inducible poly(ADP-ribose) polymerase)
- ZNF821 (zinc finger protein 821)
- ZNF83 (zinc finger protein 83)

Gene list: CPC006 DV90 6H-ct-200783-10.0
